# CRCGN008_HEPG2_24H:D21

Organism: Homo sapiens
Source: Harmonizome dataset Carcinogenome Chemical Perturbation Carcinogenicity Signatures
Set type: small molecule perturbation
Association: gene-small molecule perturbation associations by differential expression of gene following small molecule perturbation
Measurement: gene expression by L1000 assay

citral 10.15 um perturbation at 24 h in HEPG2 (Carcinogenome)

Increased expression (29):
- KIFBP (kinesin family binding protein)
- INPP4B (inositol polyphosphate-4-phosphatase type II B)
- PRR15L (proline rich 15 like)
- E2F2 (E2F transcription factor 2)
- GSTZ1 (glutathione S-transferase zeta 1)
- GPER1 (G protein-coupled estrogen receptor 1)
- CEBPD (CCAAT enhancer binding protein delta)
- GARRE1 (granule associated Rac and RHOG effector 1)
- HEBP1 (heme binding protein 1)
- DEAF1 (DEAF1 transcription factor)
- TIAM1 (TIAM Rac1 associated GEF 1)
- ECD (ecdysoneless cell cycle regulator)
- CTSL (cathepsin L)
- DCUN1D4 (defective in cullin neddylation 1 domain containing 4)
- DDX42 (DEAD-box helicase 42)
- CCNF (cyclin F)
- CDK19 (cyclin dependent kinase 19)
- RRAGA (Ras related GTP binding A)
- NMU (neuromedin U)
- SIRT3 (sirtuin 3)
- SSBP2 (single stranded DNA binding protein 2)
- TBP (TATA-box binding protein)
- EZH2 (enhancer of zeste 2 polycomb repressive complex 2 subunit)
- MTERF3 (mitochondrial transcription termination factor 3)
- SFTPB (surfactant protein B)
- JADE2 (jade family PHD finger 2)
- AXIN1 (axin 1)
- PIH1D1 (PIH1 domain containing 1)
- RIC8A (RIC8 guanine nucleotide exchange factor A)

Decreased expression (27):
- OXA1L (OXA1L mitochondrial inner membrane insertase)
- ZNF586 (zinc finger protein 586)
- CCNB2 (cyclin B2)
- LDHD (lactate dehydrogenase D)
- NRIP1 (nuclear receptor interacting protein 1)
- GNAS (GNAS complex locus)
- HLA-DMA (major histocompatibility complex, class II, DM alpha)
- DUSP11 (dual specificity phosphatase 11)
- FGFR4 (fibroblast growth factor receptor 4)
- TWF2 (twinfilin actin binding protein 2)
- CIAPIN1 (cytokine induced apoptosis inhibitor 1)
- FIS1 (fission, mitochondrial 1)
- ACAA1 (acetyl-CoA acyltransferase 1)
- CASP7 (caspase 7)
- SNX11 (sorting nexin 11)
- CCNB1 (cyclin B1)
- RNF167 (ring finger protein 167)
- ATF5 (activating transcription factor 5)
- LRPAP1 (LDL receptor related protein associated protein 1)
- ST6GALNAC2 (ST6 N-acetylgalactosaminide alpha-2,6-sialyltransferase 2)
- CHEK1 (checkpoint kinase 1)
- HOXB7 (homeobox B7)
- CNKSR3 (CNKSR family member 3)
- DERA (deoxyribose-phosphate aldolase)
- SCAND1 (SCAN domain containing 1)
- AKAP8 (A-kinase anchoring protein 8)
- AUP1 (AUP1 lipid droplet regulating VLDL assembly factor)
